Eszopiclone
Homo sapiens, Enrichr library LINCS L1000 Chem Pert Consensus Sigs

Set type: genes differentially expressed after treatment with a drug or compound
Resource: https://maayanlab.cloud/sigcom-lincs/#/Download

Up-regulated or higher (244):
DHRS7, HOXB13, PIGP, RBM34, LYZ, TNFSF13, ALCAM, TARDBP, IARS2, REG1B, IL33R, CNOT8, CD93, KCNAB1, TSC22D3, TRAPPC3, MT1H, MT1F, SLC7A6, PDGFD, GFOD1, SLC1A4, CHMP4A, ZIC1, SLC44A4,
NEBL, DNAJC12, TTC19, TCF4, MAFB, VNN1, ST6GALNAC5, C1QB, UCP2, FHL1, MS4A6A, NPC2, ATF3, MS4A4A, DLG5, MAOA, NIPSNAP2, SLC39A4, CPVL, SCGB2A2, MAP3K5, RARRES1, POLR1D, REG1A, CPB1,
EFHC1, GRIA2, SPTSSA, TGFBI, CHD1, LAMB1, GLUL, ELK3, ASPH, SORD, PCNA, SNCA, SRP72, CASP10, CTSB, CTSS, HMOX1, SELENOP, BEX4, SLC39A6, CSGALNACT1, IRF6, CCND2, MARCO, UTP14A,
SLC1A1, HIBCH, DEFA6, GGPS1, TPD52L1, MGP, CHST2, LXN, MT1M, CST1, PCP4, NNMT, MAP7, F8, ATP1B3, SCGB1D2, CD163, LUM, TSPAN13, CXADR, DEFA5, PCSK1, PODXL, GUCY1A1, CASP2,
CETN2, PRUNE2, NPEPL1, ARHGAP29, FAIM, TAGLN, HBB, TBC1D9, TFPI2, GPD1L, ATP5F1E, TXNDC15, ALOX5, SLC12A2, CYP39A1, TPM2, RUFY3, TYROBP, RET, KYNU, FKBP5, YTHDF1, MAPKAPK2, IL6ST, ARPP19,
AZGP1, NOX4, KLHL21, FCGBP, SCUBE2, MSX1, SGCB, CCN2, NXN, VGLL4, CLTA, SPRED2, LDOC1, CHEK2, TMEM45A, ZNF91, CTSZ, CALD1, MLF1, TPD52, BRD7, TCIM, PALLD, LEF1, PERP,
IRX5, SOAT1, GNAS, PLA2G2A, HP, EIF2S3, MEAF6, PDK4, PRSS21, DIXDC1, AMD1, QPCT, SELENOT, EFNA1, PTCH1, DRC9, CXCL2, NPY1R, TBL1XR1, CXCL14, SERPINA5, TSPAN12, RNASE6, SERPINA1, FZD6,
EIF5A, FYN, FSTL1, CNIH4, LCN2, LGR5, DACH1, PRKCD, EIF5, SSB, TMEM243, FCER1G, CTTN, TXNIP, DSTN, LRP4, AGTR1, COLEC12, TMPRSS2, CERS6, RNASE2, CXCL8, TACSTD2, ZBTB16, MT1X,
LIMCH1, ARG2, PSD3, CHI3L2, VSIG4, MCAM, AIF1, YWHAB, IL1R1, NCKAP1, CYBB, OGT, CCDC86, PALMD, CD9, ACSM3, HSP90AA1, PCDH9, FOLR1, GOLGA8A, CASP1, STT3A, SLC30A1, COL1A2, ZNF586,
DEGS1, ZBTB38, CYP4B1, KIF5B, MYO5C, TMOD1, ARID4B, NFIB, HBD, NSG1, SDC2, GJA1, TPPP3, TCEAL9, SETD6, KLK3, MPZL2, ZNF318, TBX3

Down-regulated or lower (245):
DIPK1A, ABL1, ETHE1, RHOF, DNMT3A, PLP1, HPRT1, ACAA1, DST, ELN, BCAM, SASH1, TNFRSF1A, CKAP4, BPHL, PAPSS2, CTSA, PLS1, CA2, PRDX6, ANXA11, ADO, FST, EXT1, PPARG,
CSNK1E, FKBP11, TPSB2, COG7, PLD3, DDAH1, WSB2, CILP, AKR1C3, PLIN3, PRDX2, AKR1C1, VSNL1, GPRC5A, CYP27A1, IER2, GPR37, MAST3, MICU1, PLCL2, MGRN1, CEMIP, AMMECR1, IFIT2, TFF2,
CCL5, EGR3, TBL1X, SMARCB1, CLEC2D, PLK2, TBC1D31, KRT8, OASL, ZHX2, ANK2, PTN, HTRA1, PSMD10, PLXNA1, SREBF1, G6PD, PHLDA1, PEG10, MPST, PKM, JAK1, FGFR1, CX3CR1, THBS2,
COL14A1, ARHGAP25, RSAD2, TNFAIP8, PI4KB, ENC1, FNBP1, HDAC1, CD248, CRABP1, CCN5, SFN, TFPI, CPA3, TRIB2, MUC5B, RFNG, TENT5A, DNAJA3, KLF2, RIDA, EREG, EGR2, KDM3A, FAM117A,
RELB, ANXA10, RGS13, GATM, RASGRP1, CD48, MLPH, NDUFA3, CHI3L1, MINDY1, NOTCH3, PNMA2, AK1, ZFP36, ABCC5, MMP1, SPAG6, SFRP4, HOPX, SLC25A1, VAV3, GALNT12, TUBB2A, PTGS2, MYBPC1,
ORC1, AKR1C2, TGFB1, TSPAN8, ZNF395, CHN2, RUNX3, NQO2, TNFAIP6, RAD51C, MYCN, PTGER4, CITED2, PNMA1, SERPINB1, TNIK, ASS1, PTGIS, BAD, PSMD4, CST7, FXYD1, LITAF, ODC1, S100P,
ACTG2, IFIT1, CAPRIN2, SERPINE2, TNNT1, CEACAM6, TST, PPP1R10, MAGED1, IKZF1, MBP, VAT1, SLC16A1, ENPP1, DUSP11, UBE2L6, AKR7A3, SULT1C2, CDC20, TNFSF10, OPHN1, PPIF, STX1A, GPNMB, GYPC,
GDF15, GKN1, ACO2, RAPGEF2, PIK3CD, SPTAN1, PLEKHA5, CXCR4, KCNJ2, EPS8, GPI, ALDH5A1, PPP1R3C, ID2, PXDN, UQCR11, COL16A1, TLK2, PCSK6, PI4KA, MUC5AC, STK17A, NLRP2, TGFBR3, HPGD,
ADH1B, SETDB1, TESC, HERC5, PMP22, LGALS3BP, GREM1, ATP5F1D, PLAC8, KIT, PMM2, MTCL1, PCDH17, IL6, SNX10, IGFBP2, BAG2, SFTPA2, LAMP3, ATP5MC1, STAP1, GAMT, SPINK1, DAPK1, EMX2,
SERPINB3, TOM1, ARHGAP15, IRS1, GK, TPSAB1, QSOX1, CHP1, IFIT3, ARHGEF6, LIF, FBLN1, ANXA4, ENPP2, AKR7A2, GPR18, UGP2, METRN, CDK14, MSRB1
